# LJP008 A549 24H-PD-0325901-0.04

Organism: Homo sapiens
Source: Enrichr library LINCS L1000 Chem Pert
Set type: genes differentially expressed after treatment with a drug or compound
Resource: https://clue.io/

Up-regulated or higher (66):
NFIL3 RCAN1 LOX NDRG1 EPS8L2 IFI27 ATF3 PSMB8 TAP1 FBN1 OPTN NEBL CCNG2 DDAH2 NREP FLRT3 IRF6 BIRC3 ANK3 LY75 DMD YPEL5 KRT17 ACSF2 CARMIL1
PXDN FILIP1L RASGRP1 GLUL COMP SPARC RARRES1 CYFIP2 TRAM2 HMOX1 ADAMTS1 COL5A1 MAPKAPK2 CAST COL4A1 SYNGR3 MYO6 VAT1 FOXC1 PHYH SH3BGRL FSTL1 TCEA2 GADD45B DNAJB2
DSP LAMA3 TSKU TNIP1 MFAP5 ERBB2 PAN2 EFNA1 SIK1 FKBP1B SH3BP5 ADIRF NR3C1 LTBP1 SLC1A1 SERPINE1

Down-regulated or lower (52):
RFC3, CPB1, TMEM158, MRTO4, ST3GAL5, ARL4C, RFC2, GEM, SPRY4, ETV5, RAP1GAP, SOX9, SLC35F2, IER3, CXCL1, POLE2, DKK1, SPRED2, SPRY2, ASCL1, SQOR, DUSP4, C5, GINS2, IL13RA2,
RGS2, HMGA2, EIF4EBP1, DTL, ENC1, DUSP6, PHGDH, ETV1, STEAP1, PLK2, GRWD1, RRM2, HGF, KLK11, EXO1, PRKCH, PTPN12, CDC6, PHLDA1, TNFRSF21, NPY, PCSK1, SKP2, MAN1C1, CXCL8,
ODC1, NTS
